Silenced gene: KHDRBS1
Species: Homo sapiens
Database: CM4AI KOLF21J CRISPRi Gene Perturbation Atlas, Harmonizome

Up-regulated genes (214):
MEIS1, ARL5C, TDO2, CRABP1, NUTM2D, RTN4RL1, CLIP4, DKK1, GRAP, GPR52, CYP2C9, SLC25A45, S100G, GZMM, ABCG5, LRRC72, PRH2, FOLR1, ISL1, LRRK1, SCMH1, FMO2, RNF185, IGSF23, PNLIPRP1,
LYPD5, SRGN, MROH5, NPM3, P2RX4, HKDC1, C6, HBA2, TEKT1, APOH, SPPL2B, CHIT1, PCDHGA9, SLC38A9, YJU2, TMEM50A, SLC35F1, NCR3, GRXCR2, MDM4, TSPAN8, PSTPIP1, TMEM275, FUT5, SCNN1G,
ATRIP, TSPAN19, ZCCHC13, TRIM60, TTC24, UBN2, ABCA10, SRPK3, B4GALNT1, ADCY4, UMAD1, SLC6A17, SHANK3, RRAD, GPR4, OR1M1, GPRASP2, OLIG2, CAPN6, TAS2R13, VWC2L, CSTL1, SFTA2, MPP2, NELL1,
TCN2, SLC25A31, ABCG8, TRIM63, FCMR, ZCCHC8, LGI1, POMZP3, SLC25A10, ACKR1, ITGB2, SLC36A2, TAL1, HTD2, SPOCK2, GAB1, COMP, SPMIP3, TACO1, PTGS2, MAP3K7CL, NPIPA8, NACA2, RGS4, SMIM43,
LOC122526780, PTTG2, SLC14A1, PADI6, ERVW-1, ZNF709, MS4A15, STS, ANKRD46, SUN2, RNF222, LBX2, SLC22A14, ANKRD22, CD163, GABRR3, LRCH3, GRK3, AIPL1, SEPTIN14, SGCZ, STK33, CFAP68, UTS2R, C18orf63,
MS4A5, C9orf152, GPR61, EXOC1L, TP53I13, HHLA2, TBC1D21, RGS21, BMPR2, KCNA1, TAS1R1, CCER2, WFDC10A, PHACTR3, LOXL4, LEKR1, PPP2R3C, TASP1, GAN, SERPINA5, CHRNA6, ULBP3, CNOT6L, WDR64, MPIG6B,
HEATR3, SNX20, ZNF207, TMIGD2, TAS2R9, ZNF34, ACTR3C, ZNF174, ARHGDIB, MIA, DBH, GP5, CCNB3, ZNF345, RHCG, HUS1B, NAT14, SLC22A25, NWD1, RNF113B, MISP, MLC1, LY86, LY96, ARL13A,
ZNF831, ZNF556, C8orf48, PLAC8, USP46, ACP3, ZFYVE16, BPIFB4, C11orf91, NGB, AQP8, PRLHR, ACBD6, SYNGR4, KRT39, ALOX15, MDFIC, SPATS1, NSG2, CCDC188, VAX2, POU2AF1, BEST3, TEX51, CYP26C1,
HLA-DQB2, SETD7, CHST5, GIMAP2, FAM220A, UMODL1, KRT17, CAPNS2, PRSS57, ERGIC3, VCX3A, C20orf144, SLC25A52, POPDC2
